BRD-K60038276_-666_A375_6.0_h_10.0_um
Homo sapiens, Harmonizome dataset LINCS L1000 CMAP Signatures of Differentially Expressed Genes for Small Molecules

Set type: small molecule perturbation
Association: gene-small molecule associations by differential expression of gene following small molecule perturbation
Measurement: gene expression by L1000 assay

Increased expression (42):
- 1060P11.3
- BTG3 (BTG anti-proliferation factor 3)
- C6orf62 (chromosome 6 open reading frame 62)
- CA1 (carbonic anhydrase 1)
- CA12 (carbonic anhydrase 12)
- CADM1 (cell adhesion molecule 1)
- CCDC86 (coiled-coil domain containing 86)
- CD40 (CD40 molecule)
- CHI3L1 (chitinase 3 like 1)
- CITED2 (Cbp/p300 interacting transactivator with ED-rich tail 2)
- COXFA4L2 (cytochrome c oxidase hypoxia associated subunit FA4L2)
- CPA3 (carboxypeptidase A3)
- CPE (carboxypeptidase E)
- CRABP2 (cellular retinoic acid binding protein 2)
- CYP4B1 (cytochrome P450 family 4 subfamily B member 1)
- DENND1B (DENN domain containing 1B)
- DLK1 (delta like non-canonical Notch ligand 1)
- FOLR1 (folate receptor alpha)
- FZD6 (frizzled class receptor 6)
- H2AZ2 (H2A.Z variant histone 2)
- ID1 (inhibitor of DNA binding 1)
- MT1M (metallothionein 1M)
- NXN (nucleoredoxin)
- OBSL1 (obscurin like cytoskeletal adaptor 1)
- ORC1 (origin recognition complex subunit 1)
- P3H2 (prolyl 3-hydroxylase 2)
- PDZD2 (PDZ domain containing 2)
- PFKFB3 (6-phosphofructo-2-kinase/fructose-2,6-biphosphatase 3)
- PRKCI (protein kinase C iota)
- RARRES2 (retinoic acid receptor responder 2)
- RHOBTB3 (Rho related BTB domain containing 3)
- SCG5 (secretogranin V)
- SCNN1A (sodium channel epithelial 1 subunit alpha)
- SELENBP1 (selenium binding protein 1)
- SLC34A2 (solute carrier family 34 member 2)
- SLC38A1 (solute carrier family 38 member 1)
- SOSTDC1 (sclerostin domain containing 1)
- SPRY1 (sprouty RTK signaling antagonist 1)
- SPTSSA (serine palmitoyltransferase small subunit A)
- SSBP2 (single stranded DNA binding protein 2)
- STS (steroid sulfatase)
- ZNF331 (zinc finger protein 331)

Decreased expression (32):
- ABCA8 (ATP binding cassette subfamily A member 8)
- BCHE (butyrylcholinesterase)
- CPS1 (carbamoyl-phosphate synthase 1)
- CRELD2 (CRELD disulfide isomerase 2)
- FADS2 (fatty acid desaturase 2)
- GAS1 (growth arrest specific 1)
- GPX4 (glutathione peroxidase 4)
- HMG20B (high mobility group 20B)
- HMGCS1 (3-hydroxy-3-methylglutaryl-CoA synthase 1)
- IKZF1 (IKAROS family zinc finger 1)
- KIF14 (kinesin family member 14)
- KYNU (kynureninase)
- LIPG (lipase G, endothelial type)
- MFSD12 (major facilitator superfamily domain containing 12)
- NFIB (nuclear factor I B)
- NQO2 (N-ribosyldihydronicotinamide:quinone dehydrogenase 2)
- PALLD (palladin, cytoskeletal associated protein)
- PCDH9 (protocadherin 9)
- PDLIM5 (PDZ and LIM domain 5)
- PLCB3 (phospholipase C beta 3)
- PNMA1 (PNMA family member 1)
- RDH11 (retinol dehydrogenase 11)
- RPL36 (ribosomal protein L36)
- SLC5A6 (solute carrier family 5 member 6)
- SORD (sorbitol dehydrogenase)
- SPEN (spen family transcriptional repressor)
- SRC (SRC proto-oncogene, non-receptor tyrosine kinase)
- SRPX (sushi repeat containing protein X-linked)
- SYNM (synemin)
- TSPAN8 (tetraspanin 8)
- UBE2S (ubiquitin conjugating enzyme E2 S)
- UQCRH (ubiquinol-cytochrome c reductase hinge protein)
